Gene list: BRD-K78983822
Species: Homo sapiens
Database: Harmonizome dataset LINCS L1000 CMAP Chemical Perturbation Consensus Signatures
Set type: small molecule perturbation
Association: gene-small molecule associations by differential expression of gene following small molecule perturbation
Measurement: gene expression by L1000 assay

Increased expression (196):
SYNE2, CCL22, SEMA3G, SEPTIN2, GPR153, STX16, BMP1, EDRF1, GIGYF2, TBC1D2B, BPTF, PAQR6, ZNF224, TNFRSF8, MYDGF, CCL2, MMP28, CKAP5, SLC67A1-AS, ERAP2, C3orf36, ZDHHC14, UBE2D2, SHMT1, WASF3,
CRYGB, ABHD4, WNT7A, FAM222B, KCNK1, PLCG1, SLC25A5, PNMA8A, SPARC, BATF3, EVL, RBMS1, PIK3C2B, PTH1R, PPP1R16B, IL22, NPR1, THEMIS2, HELZ, SEPTIN8, LDB1, GPATCH8, OGDHL, NPEPPS, MATN2,
AMBRA1, VAV3, ARFGEF1, PLSCR4, MBD2, IL17RA, GINS4, SEMA3B, CD200, YWHAB, XPC, CHD4, CTDP1, IFIH1, MLXIP, ATP5PF, ENGASE, SNRNP70, DCSTAMP, THOC2, COX6C, EHD4, KMT2D, TUBG1, REM1,
PLIN3, FNBP1, BICRA, FRYL, MFGE8, OAS3, RBM5, YIF1B, CNMD, DAPK1, PCSK5, GPR157, SNX27, GORASP2, SFRP1, SEMA4D, FAM153A, COX5A, ACAA1, MYO1E, UBR5, PRDX1, ASIC2, MRPL33, CELF1,
ATXN2, CFLAR, RPL19, SEMA3A, MCM3, NTSR2, MGAT3, TCFL5, INCENP, HELLS, PINK1, GPRIN2, PHLDB1, PIGZ, MAP4, PSMD11, STAP2, MMP26, IFFO1, LIMK2, KPLCE, ANKRD10, RAB9A, ZNF536, PGR,
PARP4, LMTK1, ATP5MC3, LAMA3, OR2S2, POLR2J4, OR3A3, RASA4, MED13, IL2RG, ELP1, TRIP12, ACBD4, KLK1, POU2F1, HJURP, CD70, SLC66A3, LUC7L3, CARMIL1, MOXD1, ZNF264, FNBP4, EIF5B, HNF1B,
ITGA3, SOX4, ALPG, EBI3, RPS6KA1, WDR91, FBXO46, GNB5, TJP1, NUCLEOLIN, GAS7, ZNF592, LRRC19, VDAC2, UBN1, SDC3, PLLP, LARGE1, NDUFS3, WIPI1, CSF1R, ATXN1, OAS1, CLPTM1, PRKD2,
GJC2, VPS13C, SLC26A2, SH3PXD2A, BLMH, DAG1, FGD6, USP9X, UCKL1, WNK1, HERC2, TUT1, PLEKHA1, LIMD1, AKR1A1, PRMT2, PPM1D, MTR, COPA, PLAU, DOK5

Decreased expression (268):
KIF5C, LYPD3, PDS5B, DCAF17, SLC16A6, C5, CCDC92, EIF4E, ABAT, PPM1E, SLC30A4, KAT8, GABRA3, TMEM268, BMPR1B, SFMBT1, FZD7, SLC22A4, AGTR1, MAP3K20, KRT13, GABRG3, PRDM16, S100A9, VEGFA,
EDDM3A, PPP4R3B, IL1RN, BRIX1, PTPRT, MED7, CA14, NKX3-1, PJA1, PTGES, EIPR1, KRABD4, MB, CLGN, GADD45G, AZGP1P1, OBI1, TMEM38B, MTHFD2L, PI3, AFF3, STYXL1, PSCA, HIRIP3, CSTA,
CLCN4, AIMP1, EDNRA, NUBP1, ZNF280D, KRT5, ABCA11P, GGPS1, KRT4, OARD1, RPL23AP7, KYNU, PUS7L, S100A7, APOA2, DLEU1, RRN3, KCNJ3, YARS1, ZNF331, TIMM17B, ZPR1, SEMG1, STC2, KRT38,
SIDT1, ZNF442, CNPY3, APOBEC3A, PARN, SEMG2, SERPINB8, LYZ, RFPL2, TAGLN, RHCG, WWOX, S100P, SLC25A15, GNG4, FOXA1, LILRP2, TECTA, HSPA1L, LRIT1, CCNB1IP1, NEUROD4, COXFA4L2, REXO5, PYGO1,
ESM1, ASGR2, TREM1, DGKB, ISL1, ZNF287, FOXF2, MRPS18C, LYRM1, ZFP69B, SSR2, PDE5A, TRA2B, HBB, GK3, HAX1, SIX2, DCX, SLC12A6, TMEM127, IDI2-AS1, GOSR2, GIN1, BANF1, TMEM267,
SERPINB1, S100A8, NCBP3, LINC01278, SPRR1B, TFR2, SMUG1, NOL10, KRT34, KRT84, CCDC68, KCNAB1, EXOSC8, ADGRV1, AHSG, MAGI2, SUSD4, SHMT2, TPTE, POLR3F, NFATC1, SH3BGR, RAP1GDS1, VAMP8, ZSCAN12,
ACTC1, TLR5, PDE12, CACNA1A, KRT24, RCAN2, LTF, PHF14, ARB2A, AP3S2, CASQ2, ANXA10, PKP1, FBXO40, NACA2, P3H2, HS3ST3B1, SPRR2B, TTN, STAG3L4, S100A12, SPRR3, OAZ3, APOB, LCN2,
NRAP, GDI2, TDRD1, PHOX2A, ITGA8, ERI2, PITX1, GUCY2D, SMC6, CLEC5A, TBX5, TBC1D9, B3GALT2, SLC4A7, CXXC4, KRT12, NUDT3, PTTG2, STATH, AZI2, KLK3, MEGF9, MEA1, DERL2, F3,
CHORDC1, ITGA1, TMEM209, GHRH, THADA, KRT37, CCDC59, ZNF614, AIRIM, ANAPC13, MACROD1, ZFX, MTTP, NME8, SCRN3, WFDC1, AFTPH, SOAT2, ADRB2, PHACTR1, TRAPPC2L, LMAN2L, PAK1IP1, IL24, IGFBP1,
KRT6B, KCNV2, PAPPA2, HES1, TTLL1, IL36A, AQP3, SBNO1, CRNN, AVPR1A, POMZP3, HMGN2, CPED1, SERPINF2, TMC5, HPX, AP1AR, ZNF208, PTGES3, CCL25, SPRR1A, CSN3, MBL2, FOS, FHIT,
TRPM1, YIF1A, TMSB15A, RARS2, LAG3, HAS1, CUX2, ADM, ZFP37, STOML1, PLPP3, KRT19, ACP3, BTBD7, GPX5, ATP6V0A4, UBE2D3, PTEN
